# MCF7 SRT1720 HCL 1ΜM 24H

Organism: Homo sapiens
Source: Enrichr library Sciplex Drug Perturbation Signatures 2025
Set type: genes differentially expressed after treatment with a drug or compound
Resource: https://jaspar.elixir.no/

Up-regulated or higher (500):
SPNS1, NDRG3, GLRA3, H2BC8, TUBB4B, HACD3, TRIP4, CTNND2, XPO5, POLR2J3, UBTF, WIPI1, VAV2, ST3GAL1, PTK2, INPP4B, RPS11, CHLSN, KRT8, ZRANB3, RPS18, NUP160, UBL4A, ADAM15, SERINC5,
PSMD2, RBM6, BSPRY, GOLPH3, TUBA1C, CRBN, LNX2, NTMT1, THRB, HDLBP, SMARCB1, OPHN1, SCAP, MAPK8, CEP95, IGFBP4, CERS6, THBS1, NAA50, TMEM64, PFN1, HS6ST3, PTPN13, RNF4, MRTFB,
SUMO2, GRHL2, FRYL, RALGAPA1, TUG1, RASEF, TMEM178B, FLNA, SNX13, ZFR, HP1BP3, MTCH2, KRIT1, OSGIN2, STAU2, ZBTB1, CNOT6, PACS1, TOB1, SLC25A5, PUM3, MAPK9, FIGN, PSMB5, CCND1,
SNRNP70, TRAFD1, SAMD12, RPS12, FDPS, MAPKAP1, DHRS7B, PDS5A, CBFA2T3, ZHX2, EEF1A2, TMTC2, KMT2A, USP12, BLTP2, BPTF, HSF1, SEC61A1, PPP3CA, PITPNC1, MYO9A, MAZ, NIBAN2, MRPL41, RHOBTB3,
KLHL18, ATP6V0A2, ARID2, WWP1, SEC24B, TMEM131L, CCT7, PAPSS1, ZNF83, LRRFIP1, PLCXD3, SMC3, LY6E, TEX2, YTHDC2, MDGA2, BCLAF1, SEC24D, RPLP1, ZNHIT1, CDK17, EIF4G2, BTBD7, BMAL2, TRIOBP,
PSMD1, CEP15, DCBLD2, XRCC6, COPB2, CD81, FBXO34, CAMKMT, MSI2, ANKRD50, PCMT1, HIPK1, PLCB1, FARP1, GLCCI1, RABEP1, LARGE1, LRRC58, ZNF675, GPS2, PLOD2, SLC25A1, CEP128, RAB6A, RPS16,
TUBB, ZSWIM5, MED23, FNIP2, VPS45, PLEKHA5, EP300, ENO1, ATXN2, NBEA, NRG3, SLF2, PCSK6, NQO1, KIF5B, ZMYND8, REST, VPS72, UBXN4, ANKRD13D, ITGB5, PTBP1, PKIB, ESYT2, TANC2,
ZHX3, PDE8A, GPC6, MAX, NR1D2, LLGL2, HSP90AA1, MEGF9, CENPF, TRAF3, CAMTA1, PUM1, ZNF496, MARK3, COG4, NFIB, GAPDH, ADAMTS19, ROCK2, RERE, PIK3C2B, GANAB, HSPB1, WWC1, YY1,
ST8SIA4, SEPTIN9, MYH9, HSPBP1, NR2F2, CPA6, RBPMS, DENND6A, INTS1, TPI1, ZNRF1, PLEKHA7, TMTC3, PRSS23, PPM1D, SPIDR, ACTG1, NCAM2, FBXO31, RTN4, EIF3I, METRNL, ZFP14, STK24, SCRN1,
LARP4B, HSCB, MLXIP, ERMP1, GATA3, MIDN, PSMB1, SYTL2, CMTM8, UBQLN1, UBE3C, INSR, GFOD2, MAPK14, TAOK3, MYOF, SMPD4, RPL4, ERCC1, CYRIB, B3GALNT2, BRCA2, HERC4, GPRC5A, ALCAM,
RPS6KB1, TCF7L2, UQCC2, EYA2, NAA25, WDTC1, SPATS2L, CCAR1, ENPP1, KBTBD2, WDR20, ZDHHC14, CLTB, SBF2, OSBPL10, WASHC5, TUBA1B, BAG3, SLC35D2, VCP, ZNF592, MMAB, TAOK1, RPRD1A, BAZ1A,
YEATS2, BTAF1, SPINT2, ARL6IP1, EIF5AL1, WNK1, NUP54, PBX1, DBF4, CTSD, BCAS4, KLHL22, VANGL1, RPLP0, DNAJC13, RDX, NUP205, CCNE2, KIAA0513, EEF2, DEK, TCF12, TPST1, DNAJC5, UNK,
VWA8, NAA15, MAST4, MYL12B, SOX6, MYBL2, RAD23B, RPL11, ENOSF1, EEF1D, DOCK4, SENP5, HSPA4, FKBP4, HSP90AB1, DOCK1, ZNF609, PI4KA, CUX1, AAK1, NELFCD, PPP1R13B, SLC25A2, GMPS, GTF2IRD1,
STARD13, MBOAT1, RASGRP1, PRR14L, EIF3A, PTPRG, SCARB2, BRAF, WDR11, COG5, TAB2, CMSS1, TAF12, RBM47, TSC22D2, STC2, PIK3R1, DIAPH1, FUT8, KRT18, AUTS2, CFAP97D1, MAD1L1, REV1, SUFU,
TMEM181, TMEM120B, VTA1, EXOC2, NFE2L2, DYNC1H1, TRAPPC9, SETD2, CTTN, CSE1L, CRK, STK10, LOC112694756, SPIRE1, CCDC6, BACE1, ESYT1, TPM3, BRD3, MRPL19, USP32, EEA1, LRPAP1, ARRB1, UIMC1,
FTSJ3, JAK1, LARP1, VPS13D, SMARCA4, SLC27A4, GNPDA1, PRKAR2A, CDK5RAP2, NINJ1, MCC, HNRNPAB, PLXND1, CSDE1, SFXN5, XRN2, NUP43, SLC12A2, ERBB4, EIF3G, PTEN, PPIB, NPLOC4, KANSL3, SRPK2,
UBE2G1, AHNAK, UBE2D2, APP, SACK1B, EP400, DKC1, NOP58, CYFIP1, TFDP2, CALM1, PTPRJ, UBR4, PPM1G, TRIM37, INIP, SMYD3, MCU, THRAP3, COXFA4, PWWP2A, NUDCD3, RUNX1, RPL36, CCNY,
GRB2, BLTP1, MCM7, MKI67, CLTC, YWHAB, ATP5F1A, ARHGEF12, PPHLN1, BCAS3, SRP72, PREX1, SFTPA2, XRCC5, NOL10, MYSM1, ABHD17C, SOS1, ZNF367, DNMT1, UGDH, XBP1, RARA, FUCA2, STARD10,
THSD4, RPS3, KAT6A, RGS6, RBMX, PALLD, MEF2A, MORF4L2, TTC39A, SLC35A4, IP6K2, TUBD1, PKM, NDUFV3, BSG, COMMD1, CA12, SEC23IP, CNKSR3, GDF15, PUS7, ESR1, DAND5, HSPD1, CAMSAP2,
MYH10, TYK2, TXNRD1, TTC9C, UBE3A, CAV1, RMDN1, CLINT1, STRBP, ZYG11B, CTSH, UGCG, TMEM165, RET, FKBP5, EPB41, EMC10, TRIM33, LRP5, SLC25A25, PSMD6, RPL27A, DHX37, WDR4, UBE2K

Down-regulated or lower (498):
AARS1, ABCA12, ABCB9, ABCC1, ABTB2, ACACA, ACBD6, ACTN1, ACTN4, ACTR10, ADCY1, ADGRG6, ADIPOR2, ADNP, AGAP1, AGR2, AK1, AKAP13, AKAP9, ALMS1, AMBRA1, ANKLE2, ANKRD13C, ANKS1B, ANO10,
ANO6, ANP32B, APBB2, APPBP2, APRT, AREG, ARF1, ARHGAP35, ARHGEF11, ARID4A, ARL15, ARMC9, ARMH3, ASAP2, ASH1L, ATF6, ATP11C, ATP2C1, ATP6V0E1, ATP9A, ATRAID, ATRNL1, ATRX, ATXN1, ATXN7,
AUP1, B4GALT1, BASP1, BAZ2B, BBLN, BBS9, BCAS1, BCL2, BLVRB, BMP7, BRIP1, BRWD1, BTN3A3, CA4, CADM1, CALCR, CANX, CARMIL1, CATSPER2, CCNI, CCNT1, CCSER1, CD63, CDC50A, CDC73,
CDK19, CDR2, CELF1, CENPN, CFDP1, CHD1L, CHD6, CHD7, CHD8, CHEK2, CLASP2, CLIC1, CLIC4, CLSTN2, CNNM4, COG6, COX4I1, COX6A1, COX6C, CRIM1, CROCC, CSNK2A2, CTCF, CYP20A1, DAAM1,
DCAF7, DCTN4, DDB2, DDOST, DDX56, DDX6, DENR, DEPTOR, DERL1, DICER1, DIDO1, DLG1, DLGAP5, DNAJC1, DSCAM, DSPP, DST, DTNB, EGR1, EHMT1, EIF4G1, ELAPOR1, ELOF1, ENAH, ENSA,
ENTREP1, EPCAM, EPHA7, EPRS1, ERBB3, ESRP1, EVL, EXOC7, FAM168A, FHIT, FITM2, FMN1, FNDC3A, FOCAD, FOXP1, FUBP1, FZR1, G3BP1, GALNT10, GARNL3, GATAD1, GFRA1, GIGYF2, GLG1, GNA14,
GNAS, GNGT1, GOLGA2, GOLGB1, GPATCH8, GREB1, GRINA, GSPT1, H2AJ, H3-3B, HADHA, HELZ2, HERC1, HIBADH, HIF1A, HIP1, HIPK2, HLA-E, HMGA1, HMGCS1, HMGN1, HSDL2, HSP90B1, IBTK, IDI1,
IFI27, IFI6, IFITM3, IGFBP5, IGSF1, ILF2, INTS2, IP6K1, IQCN, IRS2, ISG15, ITFG1, ITGA3, ITGB1, ITGB4, ITPRID2, JAK2, JTB, JUND, JUP, KATNIP, KCNJ3, KCNK1, KCTD3, KIAA1671,
KMT2E, KYNU, LAMA5, LAMP1, LCOR, LGALS3BP, LMBR1, LOC102724023, LPCAT1, LRCH1, LRIG1, LUC7L, MACC1, MACROD1, MACROD2, MAGI3, MALRD1, MAML3, MAN1A2, MAP3K2, MAP3K20, MAPK6, MARCHF6, MAU2, MBD4,
MBNL1, MBTPS1, MECP2, MED13, MED13L, MIA3, MREG, MRPL13, MTDH, MYADM, MYB, MYBL1, MYCBP2, MYH14, MYO6, N4BP1, NAALADL2, NBAS, NCKAP5, NCOA2, NCOA3, NEBL, NEDD4, NEMF, NEMP1,
NF1, NFATC2, NIPAL2, NIPBL, NOS1AP, NPEPPS, NPRL3, NR3C1, NRCAM, NRF1, NRIP1, NSD1, NSD2, NSRP1, NT5C3A, NUCB1, NUFIP2, NUMB, NUP214, OFD1, OGA, PABPC1, PAPSS2, PARD3, PARD6B,
PARP14, PARP4, PCBP2, PCBP3, PCDH7, PCED1B, PDCD4, PERP, PGCKA1, PHF14, PHF21A, PHYKPL, PICALM, PKD1, PKP4, PLXDC2, PLXNA4, PMEPA1, PPIP5K2, PPM1H, PPP1R12A, PPP6R3, PRAG1, PRKAG2, PRKAR1B,
PRKCSH, PRKDC, PRKRIP1, PRLR, PRPF3, PRPF6, PRR11, PRRC2B, PRRC2C, PSMB7, PSMD14, PSPC1, PTGES3, PTTG1IP, QRICH1, RAB10, RAB22A, RAB31, RABGAP1L, RAD51B, RANBP10, RANBP9, RAPGEF2, RASSF8, RB1,
RB1CC1, RBBP4, RBM28, RBM4, RBM4B, RBMS1, RCL1, RCOR1, RFX7, RICTOR, RIGI, RIN2, RMND1, RNASE12, RNF13, RNF168, RNF213, RNGTT, RPL12, RPL28, RPL29, RPL30, RPL31, RPL34, RPL35A,
RPL37, RPL37A, RPL38, RPRD2, RPS14, RPS21, RPS24, RPS27, RPS6, RPS9, RSBN1, RSF1, RSRC1, S100A10, S100A11, SARS2, SCAF11, SCD, SCD5, SCLT1, SCUBE2, SDK1, SEC31A, SEMA3C, SENP6,
SERINC1, SERP1, SFMBT2, SFXN1, SGCG, SGMS1, SH3BP5, SHANK2, SIDT1, SIL1, SIPA1L1, SKIL, SLC24A3, SLC35E1, SLC35F5, SLC38A1, SLC39A11, SLC39A6, SLC4A10, SLC7A2, SLC9A8, SLTM, SMARCD2, SMIM14, SNTB2,
SNX14, SNX29, SP100, SPG11, SPPL2A, SPTBN1, SPTLC2, SQLE, SRGAP1, SRP54, SSBP2, SSH2, SSR1, SSR4, ST6GALNAC2, STAT1, STRN3, STX16, STXBP5, SULF2, SUMF1, SUPT3H, SYDE2, SYNE2, SYNGAP1,
SYNJ2, SYT1, TACC1, TAF4, TANK, TBC1D5, TBC1D9, TBL1X, TENM3, TET2, TFF1, TFF3, THADA, THOC2, THOC7, TLK1, TMCC1, TMEM150C, TMEM205, TMOD3, TMSB10, TNPO2, TNRC6A, TNRC6B, TOGARAM1,
TOP2B, TOR1AIP2, TPD52, TPM4, TPT1, TRIM14, TRIM25, TRIP11, TRPM7, TSC22D1, TTC28, TTC3, TULP4, TXN2, UBB, UBC, UBE4B, UCP2, ULK1, UPF2, USP15, USP25, USP9X, UTRN, VGLL4,
VMP1, VPS28, VTI1A, WDPCP, WDR33, WIPF2, XPO1, YLPM1, YWHAG, YWHAZ, ZBTB43, ZC3H8, ZFAND6, ZFHX3, ZKSCAN1, ZNF292, ZNF652, ZNF721, ZNF789, ZNFX1, ZNRF3, ZSWIM6, ZZZ3
